BRD-K77480336_-666_MCF7_6.0_h_10.0_um
Homo sapiens, Harmonizome dataset LINCS L1000 CMAP Signatures of Differentially Expressed Genes for Small Molecules

Set type: small molecule perturbation
Association: gene-small molecule associations by differential expression of gene following small molecule perturbation
Measurement: gene expression by L1000 assay

Increased expression (77):
- FSCN1 (fascin actin-bundling protein 1)
- TSC22D2 (TSC22 domain family member 2)
- TUBB2A (tubulin beta 2A class IIa)
- PHLDA1 (pleckstrin homology like domain family A member 1)
- DDB2 (damage specific DNA binding protein 2)
- ARNT2 (aryl hydrocarbon receptor nuclear translocator 2)
- SST (somatostatin)
- ATP6V0B (ATPase H+ transporting V0 subunit b)
- UGT2B17 (UDP glucuronosyltransferase family 2 member B17)
- NOTCH1 (notch receptor 1)
- RAMP1 (receptor activity modifying protein 1)
- 1060P11.3
- ABHD4 (abhydrolase domain containing 4, N-acyl phospholipase B)
- H2AZ2 (H2A.Z variant histone 2)
- MARCHF2 (membrane associated ring-CH-type finger 2)
- CAV2 (caveolin 2)
- LOC100505650
- PBX3 (PBX homeobox 3)
- FAS (Fas cell surface death receptor)
- BTG2 (BTG anti-proliferation factor 2)
- FADS3 (fatty acid desaturase 3)
- NID1 (nidogen 1)
- LTB (lymphotoxin beta)
- UGT2B15 (UDP glucuronosyltransferase family 2 member B15)
- IDS (iduronate 2-sulfatase)
- ARG2 (arginase 2)
- GADD45A (growth arrest and DNA damage inducible alpha)
- CDC50A (cell division cycle 50 P4-ATPase accessory subunit A)
- UCHL1 (ubiquitin C-terminal hydrolase L1)
- CD40 (CD40 molecule)
- PELI1 (pellino E3 ubiquitin protein ligase 1)
- JAG1 (jagged canonical Notch ligand 1)
- SERINC1 (serine incorporator 1)
- MOSPD1 (motile sperm domain containing 1)
- L1CAM (L1 cell adhesion molecule)
- BTG3 (BTG anti-proliferation factor 3)
- ZMAT3 (zinc finger matrin-type 3)
- MKNK2 (MAPK interacting serine/threonine kinase 2)
- OLFM4 (olfactomedin 4)
- WDR26 (WD repeat domain 26)
- STK17A (serine/threonine kinase 17a)
- TMEM47 (transmembrane protein 47)
- SYNGR3 (synaptogyrin 3)
- CHAC1 (ChaC glutathione specific gamma-glutamylcyclotransferase 1)
- AMIGO2 (adhesion molecule with Ig like domain 2)
- TMBIM6 (transmembrane BAX inhibitor motif containing 6)
- CCN1 (cellular communication network factor 1)
- ALB (albumin)
- HOXB2 (homeobox B2)
- TFPI2 (tissue factor pathway inhibitor 2)
- CDKN1A (cyclin dependent kinase inhibitor 1A)
- ATF3 (activating transcription factor 3)
- PHLDA2 (pleckstrin homology like domain family A member 2)
- CD9 (CD9 molecule)
- SESN1 (sestrin 1)
- GDF15 (growth differentiation factor 15)
- HSD17B6 (hydroxysteroid 17-beta dehydrogenase 6)
- HBEGF (heparin binding EGF like growth factor)
- RNF11 (ring finger protein 11)
- MME (membrane metalloendopeptidase)
- BLNK (B cell linker)
- RND3 (Rho family GTPase 3)
- TMEM158 (transmembrane protein 158)
- CTH (cystathionine gamma-lyase)
- DDIT4 (DNA damage inducible transcript 4)
- RTN2 (reticulon 2)
- CKB (creatine kinase B)
- CAST (calpastatin)
- DUSP4 (dual specificity phosphatase 4)
- IER5 (immediate early response 5)
- ZBTB18 (zinc finger and BTB domain containing 18)
- PDGFA (platelet derived growth factor subunit A)
- TOB1 (transducer of ERBB2, 1)
- FDXR (ferredoxin reductase)
- IL10RA (interleukin 10 receptor subunit alpha)
- CORO1A (coronin 1A)
- FOSL1 (FOS like 1, AP-1 transcription factor subunit)

Decreased expression (69):
- AGR2 (anterior gradient 2, protein disulphide isomerase family member)
- ALDH1A1 (aldehyde dehydrogenase 1 family member A1)
- AMD1 (adenosylmethionine decarboxylase 1)
- APOD (apolipoprotein D)
- AUTS2 (activator of transcription and developmental regulator AUTS2)
- C1QA (complement C1q A chain)
- CA12 (carbonic anhydrase 12)
- CHI3L2 (chitinase 3 like 2)
- CHSY1 (chondroitin sulfate synthase 1)
- CYB5A (cytochrome b5 type A)
- EAF2 (ELL associated factor 2)
- EDNRA (endothelin receptor type A)
- EVL (Enah/Vasp-like)
- FABP5 (fatty acid binding protein 5)
- FNDC3B (fibronectin type III domain containing 3B)
- GALNT12 (polypeptide N-acetylgalactosaminyltransferase 12)
- GATM (glycine amidinotransferase)
- GPNMB (glycoprotein nmb)
- GRWD1 (glutamate rich WD repeat containing 1)
- GUCY1A1 (guanylate cyclase 1 soluble subunit alpha 1)
- HK2 (hexokinase 2)
- HMGCS1 (3-hydroxy-3-methylglutaryl-CoA synthase 1)
- IMPA2 (inositol monophosphatase 2)
- JARID2 (jumonji and AT-rich interaction domain containing 2)
- KAZN (kazrin, periplakin interacting protein)
- KRT19 (keratin 19)
- LAMP5 (lysosome associated membrane protein 5)
- LTF (lactotransferrin)
- LYZ (lysozyme)
- MAP7 (microtubule associated protein 7)
- MBP (myelin basic protein)
- MFAP5 (microfibril associated protein 5)
- MLPH (melanophilin)
- MMP9 (matrix metallopeptidase 9)
- MRPS12 (mitochondrial ribosomal protein S12)
- MTUS1 (microtubule associated scaffold protein 1)
- MUC5B (mucin 5B, oligomeric mucus/gel-forming)
- MYB (MYB proto-oncogene, transcription factor)
- MYC (MYC proto-oncogene, bHLH transcription factor)
- NEBL (nebulette)
- NOL3 (nucleolar protein 3)
- NOP16 (NOP16 nucleolar protein)
- OLFML2B (olfactomedin like 2B)
- PCOLCE2 (procollagen C-endopeptidase enhancer 2)
- PMM2 (phosphomannomutase 2)
- POLR1C (RNA polymerase I and III subunit C)
- PRKCD (protein kinase C delta)
- RHOBTB3 (Rho related BTB domain containing 3)
- RRS1 (regulator of ribosome synthesis 1)
- S100A8 (S100 calcium binding protein A8)
- S100A9 (S100 calcium binding protein A9)
- S100B (S100 calcium binding protein B)
- SATB1 (SATB homeobox 1)
- SERPINA3 (serpin family A member 3)
- SERPINB3 (serpin family B member 3)
- SLC15A2 (solute carrier family 15 member 2)
- SLC26A2 (solute carrier family 26 member 2)
- SLC39A8 (solute carrier family 39 member 8)
- TACSTD2 (tumor associated calcium signal transducer 2)
- TCN1 (transcobalamin 1)
- TIMM9 (translocase of inner mitochondrial membrane 9)
- TLCD3A (TLC domain containing 3A)
- TNC (tenascin C)
- TSEN2 (tRNA splicing endonuclease subunit 2)
- TSKU (tsukushi, small leucine rich proteoglycan)
- TUG1 (taurine up-regulated 1)
- UAP1 (UDP-N-acetylglucosamine pyrophosphorylase 1)
- WDR3 (WD repeat domain 3)
- WWC1 (WW and C2 domain containing 1)
